PKD1
Homo sapiens, Harmonizome dataset CM4AI KOLF21J CRISPRi Gene Perturbation Atlas

polycystic kidney disease 1 (autosomal dominant). This gene encodes a member of the polycystin protein family. The encoded glycoprotein contains a large N-terminal extracellular region, multiple transmembrane domains and a cytoplasmic C-tail. It is an integral membrane protein that functions as a regulator of calcium permeable cation channels and intracellular calcium homoeostasis. It is also involved in cell-cell/matrix interactions and may modulate G-protein-coupled signal-transduction pathways. It plays a role in renal tubular development, and mutations in this gene cause autosomal dominant polycystic kidney disease type 1 (ADPKD1). ADPKD1 is characterized by the growth of fluid-filled cysts that replace normal renal tissue and result in end-stage renal failure. Splice variants encoding different isoforms have been noted for this gene. Also, six pseudogenes, closely linked in a known duplicated region on chromosome 16p, have been described. [provided by RefSeq, Oct 2008] (NCBI Entrez Gene Database, 5310)

Set type: gene perturbation
Association: gene-gene perturbation associations by differential expression of gene A following perturbation of gene B
Measurement: gene expression by RNA-seq

Increased expression (223):
BCAS1, PTK6, NSG2, APOBEC3A, RSPH6A, GPR35, CD19, SLC11A1, KRT81, CLRN1, LRRD1, CFHR3, PNPLA1, PLEK2, STARD6, SPDYE9, RAMACL, SERPINB4, GJB6, ERAS, LOC124902436, CD27, MTTP, SCNN1D, TEX46,
CFAP99, LRRC8E, CHRND, HTR6, NR1I3, CLEC3B, EDAR, TRIM77, FABP9, PTGDR2, P2RY8, SPRR1B, PMFBP1, GZMM, RXFP2, CCL3, STRA8, SIRPB2, SLC5A7, HES5, NDST4, CELA3B, DNASE1L2, NXPH3, ASB17,
CD1A, GIMAP4, HEATR9, KLRK1, RIMBP2, DUXB, CCL5, PDE1B, SLC9A3, GASK1B, TMEM271, GNGT2, ZNF728, ZNF726, AVPR1B, SOHLH1, HBG2, PLAAT2, DEFB131B, KIF1C-AS1, H2BK1, SMIM45, H3-7, LY6L, GSG1L2,
IHO1, GSTT4, MYH4, SPEM1, TIMD4, IL1R2, CLEC17A, ATP2B3, EXOC3L4, GJD4, KLRF1, TBX5, FGFBP1, HNF1B, SPRR2A, FMOD, C1QTNF9B, WDR64, HTR3C, ARL14EPL, MS4A5, ZG16B, KDM4F, KCNC2, ZPLD1,
IFITM10, FAM163A, TMEM88, CALHM3, SLC6A17, TRADD, ALDH3B2, C5orf46, IRX1, WNK4, PITX1, CD34, HHATL, CYP3A43, HHLA2, KRT12, IL17REL, STMND1, SHOX2, ADGRF5, OR14A16, ERICH3, CETP, TNR, GRAP2,
IL10RA, FATE1, AGBL1, PCDHGA12, FGF9, MAB21L3, PABPN1L, S100A1, FSHR, USP14, ADAT3, OTOP2, BCL2L15, F9, CRX, ETFB, RGS4, DRC1, TEX29, TREML1, MAPK11, ANKS4B, NMUR2, TBC1D26, C2orf78,
TEX26, ENTPD8, SP5, DRD2, ANP32D, KLLN, KCNN4, BMP5, KISS1, HRCT1, TBATA, CD2BP2, SHLD2, SUSD2, TMEM81, SHD, RFX2, SVOP, MTG2, ADSS2, NDUFS7, SWSAP1, SSX2IP, ASB7, HORMAD1,
COQ9, HVCN1, ASPNAT, BST2, SS18, WDR59, ARFIP2, STXBP6, POLR1G, CFAP276, GRID2, FANCD2, RFNG, NT5C2, CIMAP3, C5orf15, ARHGAP29, SETD1A, CD300A, PRRT4, HES3, RSPH10B, CD177, TOR4A, ATXN3,
ATG10, ANKFY1, MYO9A, PJVK, CYS1, TRAM1L1, MAP3K4-AS1, CRYBA4, PCDHB4, ETV2, SH2D4B, DUSP8, IL5RA, PEX14, TRMT44, MRPL51, SNX27, PRKDC, RAB43, MPP3, C6orf47, STRN4, ZNF646

Decreased expression (100):
TDRD12, ACSM1, ANO3, S100B, FSD1, TM4SF1, ADRB2, NPIPB15, ZNF491, BRDT, CARD18, SLC27A2, VAMP5, CD101, LOC105378220, SHISA3, A1CF, S100A2, RTN4RL1, TRPM5, FITM2, RASL12, MIF4GD, EGFLAM, LAIR1,
HIGD2B, UBXN10, CSDC2, CFAP126, LEKR1, BTG4, STX11, TMOD4, ITGAD, CTSO, GSTT2, TFPI, VASH1, CD248, ZEB1, CFAP57, SEC14L4, COPS3, ANO2, RFESD, PGRMC2, STX6, VIPAS39, TM7SF3, SLAIN1,
PCMT1, GPT2, PTMS, ZZEF1, IRF8, ANKRD31, STARD3, PCDHGB7, GLRB, CIMAP2, PABPC1L2B, COL6A2, PTPN18, PCDHA1, SLA2, MYT1, ZNF837, PARP15, H3C12, B4GAT1, PROKR1, ZNF677, MPHOSPH10, GGA2, MAL2,
ATXN7, TK2, CREB3L1, RNPS1, ZNF200, PLEKHM2, NAXD, CSNK1E, NECTIN2, FAABTP, ZFAT, SART3, CDC23, FAHD2B, RASGEF1B, DLG3, SEPTIN2, EXOSC5, RAP2A, KAT8, NCBP3, NPC1, TBC1D9, PRRC2C, COL21A1
